Organism: Homo sapiens
Source: Enrichr library LINCS L1000 Chem Pert
Set type: genes differentially expressed after treatment with a drug or compound
Resource: https://clue.io/

Up-regulated or higher (120):
FHOD3, ANAPC5, TAF9B, DICER1, ANK2, DR1, TGOLN2, CCDC144A, CD2BP2, NUDT21, AKR1C3, PAGR1, HFE, C9ORF38, ITPR2, CLEC16A, COL18A1, CAPN9, EDNRA, ALAS1, CDC20, CYP27A1, CORO1A, HES1, ALDH7A1,
CDKL3, AOC3, PTK2B, ARHGAP28, RETREG2, ACOX1, GAPDH, AURKB, USP22, KIF18B, PRCP, DCLK1, CD93, MTERF3, ETV2, DNMT3L, APOE, LOC220594, NPHS1, ARSD, IGHM, CHD5, ANKRA2, ADAMTS8, CREG1,
ALDH18A1, NPY, ARL4C, MELK, APAF1, HSPH1, VWA7, PVALB, HSP90AA1, LHX1, NOLC1, EMG1, MTMR7, PLS1, ST3GAL6, CLPTM1, CCKBR, C1QA, PPP6R1, LOX, ZSCAN32, DST, CCND1, ITGB4, NUDCD3,
AKR1C2, MPIG6B, PRPF4, COPS7B, ZNF586, CCNA1, PRY, CALCRL, DMAC2, NFIB, EIF2D, CFH, EPS8L1, DDX42, PLPBP, NCR3, ITPK1, GOLGA1, PMPCA, DHX32, COPS8, STX1A, UCP3, FUT1, CA12,
ANGEL2, CCNA2, FBXO24, CNNM3, RASA1, FEZ2, ITGB3, H2AX, EXOG, COPZ2, FBXO42, ABR, STAT3, FOXC2, DYRK1A, CCND2, ARHGEF18, PATJ, ATXN10, STUM

Down-regulated or lower (86):
DDX3X RPAP1 ATP5PO CASP6 CDC14B AKT3 TIAM1 AP1M2 UBE3C NUS1P3 CSPG5 FAM171A1 BTG3 LINC01565 HDGFL3 HLA-DMA ALX4 AGER HBB CBS NUP42 FAM149B1 ZNF395 AHR CROCC
CACNG2 CASP3 CAMSAP2 EXOSC4 ALX3 CGGBP1 BHLHE40 GNAT3 ASGR1 NUSAP1 GDI2 CPSF7 IFNA14 VPS72 TUBB6 CDV3 KCND3 PRR15L GPR137 ABL2 ADAM11 FPGT HFE MAPKAPK2 ARHGAP25
FGA BAHCC1 EHBP1 ADRB3 H2AC8 IL4R DCAF8 CDHR5 DMAC2L BMP4 ARHGAP33 CTRL BPHL FOXO1 ACYP2 CASK PUS7L SH3BP5 DAXX CCHCR1 METRN DCLK2 CALY EIF4A1 COL4A6
CYP2A7P1 AMACR ERAP1 GINS1 COPS2 JPT2 METTL4 HMG20B ATP6V1C1 CISD1 GATA1

Gene set: CPC006 A375 6H-vorinostat-10.0
